Organism: Homo sapiens
Source: Enrichr library RummaGEO DrugPerturbations 2025
Set type: genes differentially expressed after treatment with a drug or compound
Resource: https://rummageo.com/

Up-regulated or higher (390):
ABAT, ABL2, ACTN2, ADGRE3, ADM, AHSA1, AKAP17A, AKAP8L, ALAS1, ALOXE3, ANKRD1, ANKRD12, ARC, ARF4, ARID4A, ARID4B, ARID5B, ARIH1, ATP2B3, ATP2B4, ATP6V0A1, ATP6V1G1, AZIN1, BAG1, BAG3,
BCL6, BEST2, BIK, BLVRB, BPIFC, BTLA, C11orf52, C5orf58, C8orf44-SGK3, CA2, CACNA1B, CACYBP, CADM4, CALCA, CALCB, CALCOCO1, CARD11, CARMIL3, CCDC160, CCNP, CCR7, CDKN1C, CDPF1, CEBPB, CGB2,
CHD6, CHKA, CHORDC1, CLCN6, CLINT1, CLU, COLEC11, CPAMD8, CPEB4, CRCP, CRISPLD2, CRYBA2, CRYBA4, CSGALNACT2, CSRNP1, CT45A1, CWC25, CXCL8, CYLD, CYP11A1, CYP1A1, CYP4F12, CYTH2, DACT3, DAGLB,
DAZL, DCLK3, DDX18, DDX3Y, DDX5, DEDD2, DEFB103A, DENND2C, DLC1, DLGAP2, DLX2, DMTF1, DNAJA1, DNAJB1, DNAJB13, DNAJB4, DNAJB6, DNAJC7, DNMT3L, DUSP12, DUSP2, EAF1, EDAR, EIF1, EIF5,
ELF4, ELL2, EMP1, EN2, EPC1, FAM180A, FAM32A, FBXL14, FBXL7, FBXO47, FCGR2B, FEM1C, FHL2, FNDC1, FNDC11, FOS, FRG2B, FUT3, FXR1, GABARAPL1, GABARAPL2, GABPA, GABRQ, GADD45A, GALP,
GATA2, GATM, GCNA, GDF15, GFPT2, GIPC2, GLUL, GMNN, GORAB, GPA33, GRN, GSKIP, GTF2F1, GZF1, GZMB, HAO2, HBEGF, HEXIM1, HRK, HSP90AA1, HSPA14, HSPA1A, HSPA1B, HSPA9, HSPB1,
HSPH1, ID2, IER5, IER5L, IFRD1, IL10, IL11, IL33R, INSIG1, INSR, IP6K2, IPPK, JDP2, KCNA1, KCNJ18, KDM6B, KIF1A, KL, KLF10, KLHL24, LAMTOR3, LARP4B, LHFPL3, LOC102724428, LRIF1,
LRRC43, LYG2, MACO1, MAEL, MAFB, MAFF, MAFG, MAFK, MAGEA1, MAGEB2, MAP1LC3B, MAPKAPK2, MBD3L3, MCOLN1, MED6, MFSD2A, MISP, MMADHC, MMP24, MRAS, MRPL18, MRPL47, MT1X, MT2A, MUC5AC,
MXD1, MYADM, MYBPH, MYO18B, MYT1, NAALAD2, NAPSA, NCAN, NEDD4L, NFATC1, NFXL1, NGDN, NMRK2, NOAZFP, NOP58, NR4A3, NRARP, NTF4, NTN5, NUDT9, NUMBL, NUPR1, NXF1, NXT2, ODR4,
OOSP4B, OPN1SW, PASD1, PCARE, PCF11, PDRG1, PEA15, PFKFB3, PGBD5, PICALM, PIP5K1A, PLA2G12B, PLCL1, PLK3, POFUT2, POU2F2, PPARD, PPIL4, PPP1R15A, PPP2CA, PROK2, PRSS55, PRX, PSMC6, PTGES3,
PTP4A1, PXDC1, RAB25, RAB7A, RABGEF1, RAET1L, RARRES1, RASA4, RBMY1D, REG3G, RFPL2, RFPL4AL1, RGS2, RIOK3, RNASE7, RNASEH2A, RNF103, RNF122, RNF138, RNF19B, RRAS2, RSRC2, RYBP, S1PR3, SAP30BP,
SBDS, SDCBP, SDCBP2, SEC24A, SEMA4D, SERINC1, SERPINB5, SERPINB8, SERPINE1, SERPINE2, SERPINH1, SERTAD1, SGK1, SH2D2A, SKIL, SLC17A8, SLC22A3, SLC25A25, SLC26A3, SLC30A7, SLC34A2, SLC39A6, SLC39A9, SLC3A2, SLC4A4,
SLC5A12, SLC6A13, SLC6A19, SLFN5, SLU7, SMIM29, SMIM38, SMOC2, SMOX, SMURF1, SNAP23, SNIP1, SPAG9, SPANXD, SPANXN5, SPMAP2, SPTA1, SPTY2D1, SRP14, SSX1, SUPT4H1, SUPV3L1, SVOPL, SYF2, SYT12,
TAC1, TAF13, TAF7, TAMALIN, TAS2R1, TAX1BP1, TBC1D15, TCEAL9, TCN1, TCP1, TENT2, TENT5C, TEX13B, TFPT, TGM4, TGM7, TIMM23B, TIRAP, TMBIM6, TMEM132E, TMEM151A, TMEM41B, TMEM87A, TMPRSS11F, TNFAIP8L2-SCNM1,
TRIM26, TRIM36, TTF1, TUBB2A, TUBB3, TUT7, TYW3, U2AF1, UBC, UBE2D1, UBE2D3, UBL3, UCHL1, UGDH, ULBP1, UNC45B, UNC5B, UQCC1, VCX3A, VCY1B, VEGFA, VMP1, WBP2, WDR37, YKT6,
YPEL5, YTHDC1, YTHDF2, ZBTB11, ZEB1, ZFAND2A, ZFP36, ZFPM1, ZMAT2, ZNF267, ZNF274, ZNF460, ZRANB2, ZSWIM4, ZSWIM6

Down-regulated or lower (190):
AHCTF1, ALCAM, ALDH1B1, ANAPC4, ANKIB1, ARHGAP1, ARHGEF1, ARPP19, ASF1B, BACE1, BPNT2, BRD7, BTN3A2, C14orf93, CAMKK2, CAND1, CARS2, CCDC71, CCNF, CCNJ, CCP110, CDC42EP3, CDCA7L, CDKN2C, CENPM,
CEP295, CHST6, CIAO1, CKAP2, CLASP2, COX20, CRACR2A, CTU2, CYB561A3, CYP51A1, CYREN, DDX20, DDX54, DEAF1, DGCR2, DHCR24, DHX33, DHX57, DNA2, DNAAF2, DNAJC9, DOLK, DSCC1, DSN1, EARS2,
ECT2, EFNA2, EHD2, EIF2AK1, EN1, ERLIN1, ETAA1, FAM111A, FAM220A, FANCD2, FANCG, FBXO34, FEN1, FOXRED1, FTO, FZD2, GEMIN4, GINS2, GLB1L2, GLB1L3, GM2A, GMPS, GPD2, GPX8, GRK6,
GTPBP3, GTSE1, HLTF, HTR7, ITPKB, ITPRID2, KCTD20, KDM1A, KIF11, KIF1C, KIF24, KLHL27, LDLRAP1, LETM1, LONP2, MACROH2A2, MAP3K4, MASTL, MBNL1, MCM7, MED24, MRPS2, MTFP1, MTMR4, MYO9B,
NACC2, NCAPD3, NDC1, NDUFV3, NELFB, NETO2, NLRP4, NUP160, NUP205, NXN, OLFML3, PALMD, PARP2, PARPBP, PCDH18, PCK2, PCNX4, PCYT2, PEX11B, PIAS3, PIGC, PIGW, PLCB3, PLCG1, PMEPA1,
PNPO, POFUT1, POLA2, POLD3, POLH, PPCS, PRMT6, PSMG3, PSMG4, PTGR3, PUM2, PXMP4, QDPR, RAD54B, RASSF3, RBBP8, RBM15B, RFC5, RMI1, RNF13, RNF135, RPUSD3, RSBN1L, SCAMP1, SCARB2,
SLC25A15, SLC35B4, SNX17, SPC24, SPIN4, STAT5B, STIL, TBC1D1, TBL2, TBX1, TCF19, TCHP, THAP7, THOP1, TLCD3A, TLX1, TMEM106B, TMEM245, TMX1, TMX4, TONSL, TP53I3, TRAF5, TRMT5, TSHZ1,
TTC31, TUBGCP4, UBE2G2, UBQLN2, USP13, USP22, USP40, USP46, VPS26B, VPS52, ZC3H4, ZDHHC16, ZFYVE16, ZNF639, ZYG11B

Set: GSE138863 3 V 1 DISULFIRAM HUMAN
Study: GSE138863
